Gene set: methylbenzethonium chloride-3850
Species: Homo sapiens
Database: Harmonizome dataset CMAP Signatures of Differentially Expressed Genes for Small Molecules
Set type: small molecule perturbation
Association: gene-small molecule associations by differential expression of gene following small molecule perturbation
Measurement: gene expression by microarray

Increased expression (100):
A4GALT, ADGRG1, ADORA1, AKAP1, ALDOB, AQP3, ATF3, BCL3, BDKRB2, BICDL1, C5AR1, CACNB1, CAMKK2, CCNG2, CD34, CDKN2A, CGA, CLGN, COL13A1, CSNK1G1, CUL7, CXCR4, CYP2C9, DAPK3, DDIT4,
DIO2, EGR1, ESR1, EZR, FCMR, GAS2L1, GEM, GPER1, GSN, HMGCS1, HTR1F, ICA1, ICAM1, IFT27, IL21R, KHK, KITLG, KLHL24, KLHL25, LOXL2, LSS, MAFF, MAP2K7, MMP11, MT1F,
NAA80, NEAT1, NEU3, NFKBIB, NUPR1, OSMR, PARM1, PDE4C, PGLYRP4, PIK3R5, PLK3, PRKD1, PSCA, PSMD5, PTAFR, PTP4A3, RAC3, RCAN3, REM1, RFPL2, RGS14, RHAG, RRN3P1, SAG, SEMA3F,
SLC16A3, SLC16A5, SLCO4C1, SOX4, SP1, SVIL, SWAP70, SZT2, TAPBP, TBC1D22B, TBC1D8, TBX3, TEX14, TIMP3, TLE1, TNFRSF25, TPSG1, TRAF4, TSC22D3, VEGFA, WASL, WNT16, ZFAND5, ZFX, ZNF750

Decreased expression (98):
- ADAP2 (ArfGAP with dual PH domains 2)
- ADGRG2 (adhesion G protein-coupled receptor G2)
- AMH (anti-Mullerian hormone)
- AMPD1 (adenosine monophosphate deaminase 1)
- ANKH (ANKH inorganic pyrophosphate transport regulator)
- ARR3 (arrestin 3)
- ATP8B2 (ATPase phospholipid transporting 8B2)
- B3GNT3 (UDP-GlcNAc:betaGal beta-1,3-N-acetylglucosaminyltransferase 3)
- C10orf95 (chromosome 10 open reading frame 95)
- C4BPA (complement component 4 binding protein alpha)
- CCDC69 (coiled-coil domain containing 69)
- CD80 (CD80 molecule)
- CFD (complement factor D)
- CNGB3 (cyclic nucleotide gated channel subunit beta 3)
- CORO7 (coronin 7)
- CTNNB1 (catenin beta 1)
- DCAF4 (DDB1 and CUL4 associated factor 4)
- DFFB (DNA fragmentation factor subunit beta)
- DUSP2 (dual specificity phosphatase 2)
- DUSP9 (dual specificity phosphatase 9)
- ELSPBP1 (epididymal sperm binding protein 1)
- EMCN (endomucin)
- EMID1 (EMI domain containing 1)
- EMSY (EMSY transcriptional repressor, BRCA2 interacting)
- ENO3 (enolase 3)
- ERN1 (endoplasmic reticulum to nucleus signaling 1)
- FANCE (FA complementation group E)
- FBXO31 (F-box protein 31)
- FGF4 (fibroblast growth factor 4)
- FLJ22184
- GK3 (glycerol kinase 3)
- GPR143 (G protein-coupled receptor 143)
- GPT (glutamic--pyruvic transaminase)
- H1-5 (H1.5 linker histone, cluster member)
- H4C3 (H4 clustered histone 3)
- H4C4 (H4 clustered histone 4)
- HERC6 (HECT and RLD domain containing E3 ubiquitin protein ligase family member 6)
- HTR1E (5-hydroxytryptamine receptor 1E)
- IFI6 (interferon alpha inducible protein 6)
- IFNA14 (interferon alpha 14)
- IL12RB1 (interleukin 12 receptor subunit beta 1)
- IL1RAPL2 (interleukin 1 receptor accessory protein like 2)
- IRF2BP1 (interferon regulatory factor 2 binding protein 1)
- ITPKB (inositol-trisphosphate 3-kinase B)
- KCNS1 (potassium voltage-gated channel modifier subfamily S member 1)
- KLHL21 (kelch like family member 21)
- LHX1 (LIM homeobox 1)
- LOXL3 (lysyl oxidase like 3)
- MLYCD (malonyl-CoA decarboxylase)
- MTA2 (metastasis associated 1 family member 2)
- NACA2 (nascent polypeptide associated complex subunit alpha 2)
- NDE1 (nudE neurodevelopment protein 1)
- NES (nestin)
- NPIPB15 (nuclear pore complex interacting protein family member B15)
- NPPA (natriuretic peptide A)
- NSUN6 (NOP2/Sun RNA methyltransferase 6)
- NXPH4 (neurexophilin 4)
- ODAD2 (outer dynein arm docking complex subunit 2)
- OTUD3 (OTU deubiquitinase 3)
- PCDH17 (protocadherin 17)
- PIGN (phosphatidylinositol glycan anchor biosynthesis class N)
- PLAAT4 (phospholipase A and acyltransferase 4)
- PLEKHO2 (pleckstrin homology domain containing O2)
- PPP3R1 (protein phosphatase 3 regulatory subunit B, alpha)
- PPT2 (palmitoyl-protein thioesterase 2)
- PSTPIP2 (proline-serine-threonine phosphatase interacting protein 2)
- RAB36 (RAB36, member RAS oncogene family)
- RAD54L2 (RAD54 like 2)
- RBM14 (RNA binding motif protein 14)
- RHPN1-AS1 (RHPN1 antisense RNA 1)
- RPL10L (ribosomal protein L10 like)
- RSPH14 (radial spoke head 14 homolog)
- S100A9 (S100 calcium binding protein A9)
- SCGB2A2 (secretoglobin family 2A member 2)
- SCML2 (Scm polycomb group protein like 2)
- SDC3 (syndecan 3)
- SLC2A8 (solute carrier family 2 member 8)
- SLC47A1 (solute carrier family 47 member 1)
- SLC8B1 (solute carrier family 8 member B1)
- SPON2 (spondin 2)
- SPSB1 (splA/ryanodine receptor domain and SOCS box containing 1)
- SSR3 (signal sequence receptor subunit 3)
- STAG3L4 (STAG3 cohesin complex component like 4 (pseudogene))
- TFAP4 (transcription factor AP-4)
- THRAP3 (thyroid hormone receptor associated protein 3)
- TRAF6 (TNF receptor associated factor 6)
- UNC93B1 (unc-93B1 regulator of TLR signaling)
- WDR62 (WD repeat domain 62)
- ZBED1 (zinc finger BED-type containing 1)
- ZDHHC14 (zDHHC palmitoyltransferase 14)
- ZMAT4 (zinc finger matrin-type 4)
- ZNF358 (zinc finger protein 358)
- ZNF365 (zinc finger protein 365)
- ZNF532 (zinc finger protein 532)
- ZNF557 (zinc finger protein 557)
- ZNF639 (zinc finger protein 639)
- ZNF76 (zinc finger protein 76)
- ZSCAN2 (zinc finger and SCAN domain containing 2)
